Organism: Mus musculus
Source: Enrichr library HDSigDB Mouse 2021
Set type: gene signatures collected for Huntington's disease research
Resource: https://www.hdinhd.org/

Genes (477):
Mal2, Marchf4, Hs3st4, Adrb1, Foxp2, Svip, Sh3rf2, Ell2, Nexmif, Ube2d3, Cybrd1, Sytl4, Vangl2, Csmd1, Klhl13, Snrpn, Ddx54, Rnf135, Kifc2, Rundc3b, Sfrp2, Ano6, Gpr85, Arpp21, Fras1,
Slc32a1, Rnf19a, Bcl11a, Map4k4, Bbs7, Dynlrb2, Bcat1, Man2a1, Fbxo16, Dlx6, Acsl6, Dipk2a, Hspd1, Kcnip4, Syt13, Dll1, Phyhd1, Trappc6b, Ccdc34, Hook1, Jph4, Slitrk4, Tgfbr3, Cimap1b, Cdh8,
Sh2d5, Asxl1, Prdm16, Bmpr1b, Dnah5, Slc25a23, Jcad, Klf6, Ksr2, Pcp4l1, Plppr5, Akap12, Cacnb4, Homer1, Nudt16, Pde7b, Strip2, Cfap300, Ralgapa2, Glrb, Arrdc4, Nrsn1, Kcnip2, Pcdh20, Yap1,
Krt222, Socs3, Fign, Gabrg1, Kctd4, Dtnbp1, Csrnp3, Ptpn5, Rerg, Gabrb3, Cfap43, Dgke, Tespa1, Ppp4r2, Tmem132b, Arhgap5, Rbfox3, Foxp1, Igdcc4, Stxbp5l, Sgms2, Rell1, Rftn2, Trerf1, Dgki,
Smad9, Adcy1, Klhl5, Fam107b, B3gnt2, Papln, Gskip, Egr1, Glis3, Ptgr2, Cfap126, Arhgef7, Ltn1, Efhb, Sgtb, Sqstm1, Exosc6, C1qc, Klhl29, Acss3, Meg3, Parm1, Far2, Rnf182, B3glct,
Smad5, Pogk, Onecut2, Arl6, Cplx1, Grin2a, Rps6ka6, Rims1, Fbxl16, Jph1, Oprk1, Kcnma1, Hs3st5, Lrp2, Lratd1, Tcf4, Sowahc, Bcl6, Hs6st2, Synpr, Cp, Necab1, Gpr155, Cd36, Hs6st3,
Trmt13, Ddr2, Sytl5, Rnf112, Gopc, Apba1, Dach1, Igfbpl1, Caln1, Camk1d, Ptpn13, Gab1, Smad1, Jph3, Map4, Ston2, Gnb4, Npl, Arpc5l, Pianp, Ablim2, Celf5, Cacna1b, Plcxd2, Phactr2,
Antxr2, Cdc50a, Cpne4, Hace1, Sub1, Slc14a1, Osmr, Yjefn3, Klhl24, Kat2b, Syn2, Arrb1, Rab39b, Dnali1, Spx, Nceh1, Fkbp5, Sorcs1, Ephx4, Dnai4, Tdrd9, Cnih4, Scn4b, Pdk4, Syne1,
Itfg1, Abracl, Cd109, Fam81b, Robo2, Agap2, C1qtnf4, Nbea, Xkr4, Prmt8, Rgs7bp, Sez6l2, Lifr, Nfia, Scn8a, Ms4a7, Trnp1, Flt4, Ankrd44, Tgfb2, Garem1, Crb1, Itpkb, Scn2b, Itpripl2,
Prickle1, Aff3, Ppp1r1a, Maml2, Celf4, Golt1a, Osbpl11, Frmd6, Irf2bp2, Vat1l, Akap5, Prrt1, Slc35d3, Lrrc7, Il17rd, Lats2, Mxra7, Hspb8, Fgf14, Scai, Phf20l1, Daam1, Dtna, Camk4, Sgip1,
Nrxn3, Boc, Kctd15, Ociad2, Lrrn1, Kif5a, Mpp7, Arhgap32, Pax6, Rab9b, Neto1, Kat6a, Brwd1, Rhobtb3, Sphkap, Abhd12b, Dock9, Gabrd, Ola1, Bend6, Prkaa2, Col27a1, Negr1, Ncs1, Bdh2,
Sav1, Bag4, Rgs8, Sez6, Nadk2, Crispld1, Gabrb2, Rassf4, Usp53, Vps13a, Trappc11, Synpo2, Bmp2k, Pdp1, Dio2, Map7d2, Mtus1, Arrdc3, Tmem200b, Tenm2, Tbrg1, Gdap1, Ssbp2, Arhgef26, Vstm2a,
Prrx1, Osbpl8, Tmcc3, Erich3, Shank2, Gucy1a1, Kcna1, Gabra4, Dclk1, Bcl11b, Sema6b, Pgm2l1, Cfap70, Macrod2, Erbin, Pmp2, Plxna4, Ndrg3, Ctxn1, Trps1, Galnt15, Slc7a2, Chrm1, Sowaha, Irag1,
Cflar, Dcc, Msi2, Ypel1, B3gnt5, Fdft1, Lpp, Slc35f3, Ap1s2, Cntnap3, Arglu1, F11r, Tusc3, Smoc2, Glt1d1, Cpne5, Neat1, Pkia, Il17ra, Faxc, Myo5a, Slc25a27, Plekha6, Slc16a9, Cmpk2,
Mzt1, Spata18, Inpp4a, Hipk2, Lix1, Bbx, Epha4, Nphp3, Cnksr2, Npas3, Sall1, Tlnrd1, Unc5a, Rasd2, Dgkh, Lrrc4c, Arhgap26, Ngef, Dach2, Gria2, Map2, Pcdh7, Scn2a, Nfib, Prkag2,
Lrrtm1, Wipf3, Ephb1, Tanc2, Zmat1, Cox7b, Rnf150, Lmbr1, Nedd4l, Coro1c, Camk2n1, Abi3bp, Tmem196, Cyp4x1, Rbfox1, Atp2b2, Arhgap20, Susd4, Ccdc88c, Pitpnm3, Arhgap42, Prkcg, Lrrc4b, Cgnl1, Rab23,
Trim56, Map3k20, Itgb8, Cplx2, Dock5, Elmod1, Ets1, Dtx3l, Ppargc1b, Nebl, Tmem130, Dok6, Wls, Lonrf2, Rbm20, Caps2, Prkcb, Gna13, Epha7, Adcy5, Arhgap18, Agap3, Mkks, Asphd2, Lhfpl3,
Dpp6, Enah, Golim4, Oma1, Jakmip1, Carnmt1, Gpr158, Scaf11, Reps2, Gria3, Ppp4r4, Ppp1r1b, Etnk1, Gfap, Syt4, Svop, Micu3, Gpr137c, Syndig1l, Nxph1, Eif5a2, St8sia3, Ikzf2, Slc2a13, Slc44a1,
Cotl1, B3galnt1, Adam23, Nfix, Cracdl, Unc80, Rassf8, Ube2ql1, B4galt6, Rbms3, Zdhhc23, Pacsin1, Cacna1e, Gng7, Frmpd4, Mpc2, Gabra1, Pwwp2b, Mettl9, Cdk5rap2, Kcnq5, Neto2, Sorbs2, Rfx4, Chst5,
Lnx1, Ifngr1

Set: HD Markers In Human Caudate Nucleus (HG-U133A) E-AFMX-6
Study: E-AFMX-6
